# Ubiquitin-Conjugating Enzyme Ube2K Determines GSE146701 1

Organism: Homo sapiens
Source: Enrichr library RNAseq Automatic GEO Signatures Human
Set type: genes differentially expressed between conditions of a GEO RNA-seq study

Up-regulated or higher (250):
AC005363.9 AC129492.1 ACTA2 ADCY2 ADM ADRA1D AFAP1L1 AK4 AKNA ALDOA ALDOC ANKRD1 ANKZF1 ANXA1 APBA2 APLN ARID5A ARID5B ARK2C ARRDC2 ASGR1 ASXL3 BAHCC1 BAMBI BCKDHA
BCL6B BEND5 BHLHE40 C19orf33 C2orf72 C8orf58 CABIN1 CCDC33 CCN2 CCND2 CDC14B CDH11 CDH2 CDH6 CDKN2B CEP250 CHGA CLDN11 CNTFR CNTN6 COL2A1 COL3A1 COL8A1 CORO2A CPNE2
CSRP1 CTSK CUL7 CXCL12 CXXC5 DAAM2 DGKB DLK1 DLL3 DNAJC6 DPEP1 DUSP4 DUSP5 DUSP6 DUSP9 DYSF ECHDC3 EFNA3 EFNB1 EGLN1 ERCC1 ETV5 EVA1B FABP7 FAT3
FBN1 FEZF2 FGD5 FGF11 FLNC FN1 FOXG1 FZD1 GAA GASK1B GBE1 GBGT1 GBX2 GFRA2 GLG1 GLIS3 GLTP GREM1 GRID2 GSTM1 GUSBP5 HK2 HLA-A HMX2 HRH2
HSPA12B HSPB1 HTR7 IDH3G IER3 IGFBP2 IGFBP7 IL17RD INSIG2 ISLR2 ITPKB ITPR1 KDM3A KDM4B KLK10 L1CAM LASP1NB LCK LGALS1 LGI1 LHX2 LIX1L LMO3 LOXL2 MACROH2A1
MACROH2A2 MAML3 MAP2 MAP3K1 MDFI MECOM MFNG MID1 MMP17 MMP2 MMP9 MN1 MT1E MT1F MT1H MT1X MT2A MTFP1 MXRA5 MYC NANOG NCKIPSD NEFH NHLH2 NPHP3-ACAD11
NPPB NR2F1 P4HA2 PAQR5 PAX6 PAX8 PCDHGB6 PDGFA PDGFB PDGFRB PFKFB4 PFKP PGK1 PGM1 PIR PKM PLCG2 PLOD1 PLXND1 POFUT4 PPME1 PPP1R1A PPP1R3C PRELID2 PRPS1
PTP4A3 PTPN5 RAB25 RHOB RIMBP3C RIMKLA ROBO2 ROR2 RP11-550F7.1 RP11-56B16.2 RTN1 RUSF1 SCUBE1 SDAD1P1 SEMA3F SEPTIN5 SERPING1 SERPINH1 SFRP2 SH3BGR SIPA1L2 SLC16A3 SLC2A1 SLC2A3 SLC39A4
SLC5A2 SLC8A1 SLC9A7 SMAD6 SMAD7 SMIM24 SNCG SPAG4 SPATA31H1 SPOCK2 SPRY1 SPRY2 SPRY4 ST6GALNAC5 STAT5A SYNDIG1L TAGLN TCIM TFPT THNSL1 THY1 TLR4 TMEM132B TMEM231 TMEM74B
TMT1A TNC TNIP1 TNRC18 TNRC6C TNXB TRIM9 TRPA1 TSPAN18 TTC28 UBE2K UNC5C VKORC1 VSIG10L WDR54 WLS XKR7 ZDHHC22 ZEB1 ZNF311 ZNF395 ZNF439 ZNF516 ZNF536 ZNF610

Down-regulated or lower (250):
SLC24A2, ABCA1, FILIP1, FGFR3, CCDC141, IRX2-DT, TP53I11, MGAT4A, EGR1, DESI2, CDC16, HESX1, C6orf141, IDO1, ZNF350, FGFR2, PCDH7, DPEP3, TRIM22, HERC5, PPP1R3B, SEMA6D, INPP5D, FZD5, ZNF501,
PLPP3, SBDSP1, LHX5, GADD45G, PLAAT5, CDK6, IRX5, SPATA18, CLDN4, TRPC6, ACTRT3, LARGE2, CASP10, KRT17, PCDHB15, PTCHD4, EPHA4, SLC38A1, LGR4, TUBBP5, CAVIN3, ZMAT3, RBMXL1, ELF3, QRSL1P1,
FGF2, SYNDIG1, CALCR, CPZ, VWCE, BMP2, TNFRSF19, CYP4F22, LUZP2, PCDH18, PDZRN3, ARHGEF16, BMAL2, CDKN1A, PLCL2, CCDC85A, UCKL1, KLKB1, TTN, COBL, DRD4, MYF5, AC104131.1, ALPG, CNTNAP2,
TMPRSS2, LIN7A, FOXI2, PIGB, UBBP4, PAICSP7, RP11-561B11.2, CITED2, FAS, HPDL, MICAL2, NKX1-2, GPR75, APELA, DCLK1, SYT10, DAZL, PLPP1, VGLL3, GREB1L, TMTC1, SPPL2A, B3GNT2, PAPLN, RAB17,
ETFDH, SLC10A4, ANK1, CACHD1, FOXJ1, IRX1, TLR5, LRRTM3, ADAMTS2, ACOXL, UNC5A, ANKRD33B, LRATD2, TMEM64, LHX4, FA2H, GPC4, GJA1, CDX4, HSPA1A, CDC42BPG, MDM2, KCNN2, GAS6, SSU72P1,
CTC-327F10.1, ITGB8, ATP2C2, NUAK1, SOX21, C10orf88, RAPGEFL1, SYT6, PRRG1, MX1, RPL17P17, ANO9, MTCL1, CTD-2666L21.1, FRAT2, PRDM1, SATB2, ZHX1, GALNT9, CEMIP2, SRSF3, PHLDA3, FLRT3, WFIKKN2, COCH,
NRP2, TUSC1, COL13A1, NDST3, RTP1, LFNG, CHST9, IRX3, APOBEC3B, RPL22L1, METTL8, SPART, VIPR1, INHBE, TRPC4, RABGAP1L, TARS1, FEZF1, B4GALNT3, ARMH4, MPZL3, FOXI3, FMN1, SRSF7, TMEM47,
MALT1, KITLG, THSD7A, ECEL1P1, WNT4, FBXL7, FRAT1, AC002075.3, THBS2, TRDN, GPR37, TFAP2C, SERPINB9, F2RL1, OTX2, PDP1, GLI1, C1orf21, FOSL1, SLC45A3, ZNF717, ZIC3, PKDCC, BMAL1, TNFAIP2,
FAM43A, GRHL3, RRAGC, GARIN1B, FST, NPTX1, CUZD1, AMH, ERVW-1, MYB, SLC9A7P1, IP6K3, CYP26A1, ZNF283, DNAJA4, CNKSR2, FASTKD5, CGNL1, PHACTR2, DPP4, AC091493.1, SLC7A11, CDC50B, H1-1, SMARCA2,
KLF15, LRRC34, MYF6, PDLIM3, ZNF829, GCNT1, NFKBIZ, CHKA, CNTN1, CLDN23, AHNAK, AC127070.1, NACC2, PAK5, BASP1, IRX2, BTLA, MEGF10, ACOT2, RHBDL3, FAIM, CDH9, TACR1, KLHDC7A, INHBA

Study: GSE146701
